Organism: Homo sapiens
Source: Harmonizome dataset CMAP Signatures of Differentially Expressed Genes for Small Molecules
Set type: small molecule perturbation
Association: gene-small molecule associations by differential expression of gene following small molecule perturbation
Measurement: gene expression by microarray

Increased expression (98):
ABCD1 ABHD17B ACVR1B ADAM5 ADGRG2 AFG2B AGPAT2 ANGEL2 AOX1 APOD APPBP2 ARHGAP26 ARR3 BCAS1 BCL9 CABIN1 CDH6 CEACAM6 COA1 CSF1R CTAGE9 CYLD DCN DCSTAMP DNAJC17
FABP3 FN1 GLRX3 GMPR GNAZ HCFC1 HERC6 HIPK2 HMOX1 HNRNPUL2 HOXB5 HOXC10 HRH1 ICOS IFI6 IFITM1 IL22 IL6ST INCENP INPP5B IRS2 KATNB1 KCNK12 KLF4 LOC257152
LYN MALT1 MANBA MAP2K2 MAP4 MARK4 MECP2 MMP25 MYOC NFIB NMT1 NPFFR1 NSD3 ONECUT2 OSBPL10 PARP3 PDE3B PLEKHM1 PLSCR3 PMS2P3 POU5F1B PPP2R3A RBFOX1 RPLP2 SCN11A
SEMA3F SEMA4A SFI1 SFTPA2 SIPA1L3 SIX2 SLC15A2 SMC1A ST3GAL5 TAP1 TMEM259 TOP3B TRIM29 TSPAN9 TTC28 UBOX5 USP48 UTP25 UTRN VAMP4 VAPB ZNF37BP ZNF500

Decreased expression (98):
ABCA11P ACTR8 AHCTF1 ANKEF1 AP1AR ARHGEF5 BAK1 BBS10 BBS7 BCL2L2 C1orf35 C6orf47 CAPN15 CCDC15 CLCN5 CLDN4 COCH CRY1 CYP27B1 CYP2J2 DCAF10 DNAJC3 EIF4ENIF1 ERCC4 EVPL
F8 FAM114A2 FAM50B FBRS FCHO1 FKBP14 GALT GARRE1 GLI3 GNG4 H4C11 HYAL2 IFT81 IL15RA INF2 IREB2 KDM5C KRABD4 LEMD3 LRP5 LRRC8E MACROH2A2 MANEA MAP4K3 MBTD1
MGAT1 MKNK2 MMP9 MYL12A NAA38 NEK11 NPIPB15 NUDT13 P3H1 PC POTEKP PRKX PTPN13 PTPRG PYCR3 RAC3 RAD51AP1 RBL1 RECQL4 RFTN1 RIPK4 RNF25 RNF39 SCUBE2 SCYL2
SECTM1 SERTAD3 SETD6 SLC25A23 SLC41A3 SLC4A8 STBD1 TEAD3 TESK1 TMEM254 TOLLIP TRABD TRMU TTC23 VCPKMT WDR19 WLS ZBTB10 ZFTA ZKSCAN3 ZKSCAN4 ZNF205 ZNF787

Set: lidoflazine-6278
